# Human CD4+Tlyphocytes 40 years vs 81 years GSE62373 aging:180

Organism: Homo sapiens
Source: Enrichr library Aging Perturbations from GEO
Set type: genes differentially expressed between older and younger samples
Resource: http://www.ncbi.nlm.nih.gov/geo/

Up-regulated or higher (235):
ABCF3, ACTB, ACTG1, ADAMTS4, ADTRP, ANXA5, ARHGAP45, ATP2B1-AS1, ATP5F1EP2, ATP5MK, B2M, BAP1, BEX5, BTG1, BTG2, CBR3, CCDC167, CCL3, CCL3L3, CCND3, CCNI, CD52, CDC37, CERS5, CFD,
CFL1, CHMP1B, CHN1, CIB1, CLEC4D, CMTM7, COTL1, COX6C, COX7C, CRIP1, CSMD2, CSNK2B, CSRNP1, D2HGDH, DDI1, DDIT3, DDIT4, DDX49, DNAJB1, DPYSL4, DUSP1, DUSP2, DUSP4, EEF1A1, EEF2,
EGR1, EGR2, EIF1, ENO1, ERAP2, EVL, F2R, FARSB, FAU, FHIT, FOS, FOSB, FTH1P3, FTL, G0S2, GABARAPL1, GADD45B, GAPDH, GMFG, GPR150, GSTK1, GSTM1, GSTM2, H2AC18, H2AC20,
H2AJ, H2BC18, H2BC21, H2BC3, H2BC4, H2BC6, H2BC8, H4C1, H4C12, H4C2, H4C3, HCST, HLA-DRB1, HLA-G, HNRNPA1P10, HNRNPA1P33, IFI27L2, IFITM1, IFITM2, IGFLR1, IL18, ITGB2, JUN, JUNB, JUND,
KCNN4, KISS1R, KLF6, KRT1, KRTCAP2, LAIR1, LAPTM5, LITAF, LOC613037, LOC729603, LRP1, LTB, MARCO, MIAT, MMP9, MRPL53, MSRA, MT2A, MYL12B, MYL6, NDUFA1, NDUFB11, NFKBIA, NINJ2, NOP10,
NOP53, OAZ1, P2RY8, PFDN5, PFN1, PGAP6, PGGHG, PIK3IP1, PLAAT4, PMAIP1, PPP1R15A, RABAC1, RACK1, RGS1, RGS16, RHOG, RN7SL1, RNA28S5, RNASEK, RNASET2, RNF181, RNU11, RPL11, RPL12, RPL13A,
RPL13AP20, RPL13AP3, RPL13AP6, RPL15, RPL17, RPL18, RPL18A, RPL19, RPL21, RPL23, RPL27, RPL27A, RPL3, RPL30, RPL31, RPL35, RPL35A, RPL36AL, RPL38, RPL39, RPL4, RPL41, RPL5, RPL9, RPLP1,
RPLP2, RPS10, RPS11, RPS12, RPS13, RPS14, RPS15, RPS15A, RPS16, RPS18, RPS19, RPS2, RPS20, RPS25, RPS26, RPS26P11, RPS27, RPS27A, RPS28, RPS29, RPS3, RPS3A, RPS4X, RPS6, RPS9,
S100A6, SALL3, SERF2, SH3BGRL3, SH3TC1, SIGLEC16, SLC25A28, SLC2A14, SLC2A3, SLC7A5, SMC1A, SNHG5, SNORD13, SPSB2, SRGN, TEX30, TMA7, TMSB10, TNF, TNFAIP3, TOMM7, TPT1, TRABD, TRIB3, TRIM8,
TUBA4A, TXNIP, UBB, UBC, WASHC1, WIPI1, ZFP36, ZFP36L2, ZNF317, ZNF486

Down-regulated or lower (365):
IFI44, RTL6, KDM5D, DUSP16, FOLR3, ALDH2, MTR, PRMT2, VPS35, UBN2, SP100, LAG3, SLC15A4, ABHD15, TAOK1, WASHC4, XRN1, USO1, SIRAL2, YTHDC2, SLC35A3, RBBP7, PLEKHA1, MTMR11, PTGES3,
TUFT1, SCRN1, FAM117B, EMP1, LIN54, TEX2, LIAT1, MIS18BP1, DDX60, PRMT3, LRRN3, SPAST, CRYZ, ACTR6, MCEMP1, RFC4, EIPR1, STAMBPL1, EIF1AY, SMARCE1, NCAPD2, DCAF12, FCER1A, CGAS, FCRLA,
SLC25A36, SNORA25, HMOX1, HLA-DPB1, RNGTT, IKZF1, GALNT4, COQ9, PAQR8, GPR65, CD58, PAFAH2, ARHGAP32, HADH, SAMD9, PHACTR2, SIGLEC10, CSF1R, ACADM, HOOK1, RPP40, PPFIBP2, GON7, PTGDS, NXPE3,
RBAK, DERA, TIA1, IKZF3, IFT74, MCUR1, LRRFIP1, GPR160, NDUFAF6, NKG7, MYB, CWC25, NTHL1, ZNHIT6, CTSW, RSBN1L, HLA-A, ABCA1, RAB10, MNDA, ARID4B, C1GALT1, TAP2, NBL1, ITIH3,
MAP3K8, CREBBP, NT5DC1, HAUS1, UGCG, TYW3, PRKRA, GDPD5, AEBP2, PAQR3, IPCEF1, CYP4V2, IFI44L, BNIP3, LYAR, UGGT1, ZMYM4, SLC39A8, HNRNPR, RBM26, GVINP1, SFT2D1, UBE2A, DGKQ, PM20D2,
ZNF641, ZNF91, APPL1, GZMB, CITED2, CSTF2T, SEC11C, RPS4Y1, IL18RAP, DAAM1, GK5, RLIG1, NBN, XYLT1, LCLAT1, SMIM19, KHDC4, ING2, NT5C3A, SEC62, CDK11A, EFHC2, CDK5R1, SLK, SCAF4,
CREBZF, TRMT13, CCZ1B, RNASE2, CCT8, SERPINE2, HELZ, DNAJB14, MS4A7, ABCB1, TFB1M, RIOX1, EMBP1, WHAMM, MCMBP, SLC25A20, TRIM52, TPM4, B4GALT5, ELOVL4, WASHC2A, TNIK, TC2N, MPP7, MSANTD4,
PTPRC, PID1, SFXN1, SFMBT2, TNFSF13B, BIRC3, CDC23, GNA15, PRRC1, PGM2L1, FGFR1OP2, SPATS2L, CDK4, PROK2, BCLAF1, ABHD3, TLR1, CTBS, MYOM2, DNAJC15, SLC38A6, VBP1, UTS2, LXN, SPATA13,
RETN, CAAP1, TENT2, PCF11, ZSWIM6, TSEN15, NTPCR, STXBP3, ZNF83, CXXC5, RPS4Y2, UHMK1, LMO4, JCHAIN, LYN, SNX4, UBQLN2, SLC6A12, PLPBP, NR2C2, HES4, DDX3Y, SP4, FKBP3, VPS26C,
IPO11, ITM2C, RAB32, NMRK1, STRBP, GTF2H5, DR1, SRFBP1, MFAP1, OXR1, SNPH, EPB41L3, CDKN2AIP, IRAK1BP1, C2orf42, HSDL2, MEF2A, UQCRC2, PPP2R5E, PPP4R3B, NOD2, NSUN6, CCDC43, CHM, MARCKS,
INSIG2, TBK1, MYOM1, RNF20, NDFIP1, LEMD3, ARL1, CLEC12A, TAF4, DMAC1, NFE2L2, ZRANB1, SSH1, RBM12B, PIP4P2, KIZ, SNAP29, CPVL, NPAT, HLA-C, ZDHHC17, NFAT5, ZBTB10, IRAK2, SWAP70,
RNF113A, AIRIM, MBNL3, PURA, CLIC3, ANGEL2, DDX17, INTS2, RANBP9, ANAPC10, TGFBRAP1, RBM34, CXorf38, DOCK8, ZC2HC1A, PCMTD1, ERGIC2, COMMD2, ANAPC16, SDHAF3, OSBPL8, DORIP1, GET1, NAPSB, CSGALNACT1,
LOC153577, ZNF281, COMMD8, CBL, TTF2, RANBP10, JAM3, CEBPA, HSD17B12, SAMD9L, TGFBI, TMED7, SPIN1, FGL2, SIPA1L2, CALHM6, C21orf91, POLR3B, DEFB123, EIF2A, PLBD1, MRPL1, ASF1A, SUB1, OSTM1,
USP13, EPS15, KIDINS220, RYBP, SNRPD3, GPR18, SKIC3, DPY19L1, MFF, CRYBB2, LACTB2, ZNF518A, ITGA4, ARAP2, HCK, NAP1L5, SLFN5, IRF8, CEP85L, ATF1, DLAT, CENPK, RPAP2, KRT73, SCOC,
KRT72, SPON1, KYAT1, YME1L1, TRAP1, GMCL1, RAB22A, AUTS2, HAPSTR1, AKR1C3, GTF2H4, GFM1, MITD1, KLRB1, DNAJC24

Study: GSE62373
